Set: Tofacitinib (citrate)_A-172
Species: Homo sapiens
Database: Harmonizome dataset Tahoe Therapeutics Tahoe 100M Perturbation Atlas
Description: Tofacitinib (citrate) perturbation in A-172 cell line (Tahoe Therapeutics)
Set type: drug perturbation
Association: gene-drug perturbation associations by differential expression of gene following drug perturbation
Measurement: gene expression by RNA-seq

Increased expression (100):
PODXL SPARC KCNMA1 CDH13 CALR P4HB FTH1 IGFN1 HSP90B1 BHLHE40 VIM EEF2 PBX3 MYH9 ANKRD11 TRIO AHNAK GBE1 PABPC1 SRRM2 PRKAG2 HSP90AB1 CANX VEGFA PTPN14
SLC39A11 GOLGA4 HDAC9 PALM2AKAP2 AHNAK2 ABL2 ARHGEF10 CD44 FLNA EGFR MDM2 COL5A1 COPA CD109 C1D RHOA TPM3 AKAP12 CALU AKAP9 MSN ITGA3 PIEZO1 ENO1 NCOR2
ASAP2 LOXL2 TIMP2 SMYD3 NEDD4 HERC4 ARF4 SPIRE1 TPM4 DST RPS6KA2 ABCA1 ETS1 BCL2L1 GOLGB1 PDIA6 AXL RASAL2 PDLIM5 MACF1 DOCK5 TTC3 BAZ1B DIAPH1 PEA15
SERPINE1 MYADM E2F7 UBE2R2 RPS6 SEC16A EIF3A IARS1 BNIP3L SLC4A7 PLEC PRRC2C GOLGA2 PPP1R15A CEP250 CSTB PPARD GFPT1 ZMIZ1 GPRC5A RND3 RAB11FIP3 DSPP BIRC6 LRBA

Decreased expression (100):
DCBLD2, IFIT3, FBN1, LOX, RSAD2, STAT1, COL3A1, MX2, SAMD9, COL1A2, COL5A2, PARP14, RIGI, GAPDH, PLAT, HSPA5, TMSB10, IFIT2, IFI16, ZC3HAV1, IFIH1, HLA-B, FNDC3B, IFITM1, ERRFI1,
ABI3BP, FN1, SCD, THBS2, SLC38A1, MT2A, GPC6, EIF2AK2, IGFBP3, RNF213, IFITM3, SP100, SEMA5A, ADAR, DDX60L, PSD3, HLA-C, SPATS2L, MARCKS, TDRD7, ZBTB20, DPYSL3, SERPINE2, ITGA2, CACNA2D3,
COL8A1, SOD2, IRF2BP2, SAMD9L, TFPI, MT1X, PLSCR1, S100A10, IFI6, SERPINB6, SUCNR1, CD99, TAGLN2, AFAP1, NAV1, ZNFX1, STC1, AUTS2, UBC, WARS1, PRSS23, SLC5A3, IFIT1, TRIM22, RBMS3,
DDX60, SVIL, NHS, SP3, ISG15, TMOD1, IFI44, S100A4, OAS2, PMP22, SPAG9, TRIM56, DHRSX, ZNF217, IFI44L, SLC8A1, HERC5, SBF2, NFKBIZ, PRKD3, ITGB1, OASL, TAX1BP1, HLA-E, GNB4
